Organism: Homo sapiens
Source: Enrichr library Drug Perturbations from GEO
Set type: genes differentially expressed after treatment with a drug or compound
Resource: http://www.ncbi.nlm.nih.gov/geo/

Up-regulated or higher (335):
ABCA1, ABTB2, ACER3, ADAM17, AFAP1L2, AKR1B10, ALPL, ALPP, ANO1, ANXA1, AP1S2, AP1S3, APOE, ARFRP1, ARHGAP5, ARL4C, ARL6IP1, ASNS, ASXL2, ATP1B1, AURKB, B4GALT1, BAMBI, BARD1, BMS1P1,
BUD13, C5orf15, CALM1, CASC3, CATSPER2, CCDC190, CCDC3, CD44, CD55, CDC42SE1, CDH17, CDKAL1, CDKN1A, CDS1, CEACAM1, CEACAM5, CEACAM6, CEACAM7, CEBPG, CENPF, CEP350, CFLAR, CFTR, CGB8, CHGA,
CHMP4A, CHST10, CHST3, CLCF1, COG1, COL7A1, CPD, CPXM1, CSRNP1, CX3CL1, CXCL10, CXXC5, CYCSP52, DCAKD, DDX49, DEK, DHRS3, DUSP19, DUSP6, DUSP8, E2F2, E2F8, ECT2, EDN1, EEF1A2,
EFNB2, EMC9, EMP1, EPSTI1, ETS1, ETV5, FAM107B, FAM133CP, FANCC, FANCE, FBLN7, FLNB, FLRT3, FOSB, FOXC1, FOXM1, FSTL3, GARS1, GAS2L3, GCNT3, GFOD1, GK5, GNE, GOLGA6L6, GPAT3,
GPSM2, GRK6, GTPBP2, HACD4, HEATR3, HERC5, HES6, HHEX, HIVEP1, HKDC1, HLA-B, HNRNPL, IER5, IFI16, IFI6, IGFBP5, INHBE, IRF1, IRF2BPL, ISG15, ITGA2, ITGB6, ITPKA, JAG1, KIF14,
KIF20B, KIF2C, KIF4A, KLF4, KLF5, KLF6, KLHL28, KRT17, KRT23, KRT6A, KRT6B, KRT80, KRTCAP2, LAMC2, LAMP3, LIMA1, LIMCH1, LMCD1, LMNA, LMOD3, LOC100128288, LOC100134868, LOC100190986, LOC283922, LOC286437,
LYN, LYPD6B, LYSMD1, LYZ, MAFB, MAGT1, MAOB, MARCHF6, MARCKS, MAT2A, METTL2A, MFHAS1, MICB, MIR2116, MIR574, MIR610, MKX, MMP1, MMP7, MSN, MTA2, MTHFD1L, MTHFD2, MUC13, MXRA5,
NDE1, NEDD9, NFE2L1, NFKBIA, NIBAN1, NOTCH4, NRROS, NT5E, NUBPL, NUP210, NUPR1, NWD1, OASL, OGA, OLFM4, P2RX4, PALLD, PARP12, PBX3, PCED1B, PCK2, PHGDH, PHLDA1, PI3, PIK3AP1,
PIM1, PKMYT1, PLA2G4A, PLAAT3, PLAAT4, PLAT, PLEKHH2, PLSCR1, PM20D2, PMAIP1, PMEPA1, POLR1B, PPP1R14C, PPP6R3, PRAG1, PRR11, PRRX2, PRSS3, PTGR3, PTGS2, PTRH2, PTTG1, RAB31, RASEF, RBM15B,
RDH5, REL, RN7SK, RNA18S5, RNA28S5, RNA5S9, RNASEH1, RNU4-1, RNU4-2, RPL14, RPL7L1, RRM1, RRM2, RRS1, RSL24D1, RSPRY1, RTP4, RYBP, S100P, SAMD9L, SCG2, SDC4, SERPINA3, SERPINA5, SERPINE2,
SGK1, SH3BP2, SH3PXD2A, SHISA2, SLC15A3, SLC1A4, SLC1A5, SLC20A1, SLC3A2, SLC40A1, SLC5A8, SLC7A1, SLC7A5, SLFN13, SLPI, SMC1A, SMCR5, SNAR-A1, SNHG1, SNHG15, SNORA28, SNORA6, SNORA73B, SNORA84, SNORD13,
SNORD48, SNX19, SORL1, SPC24, SPIN1, SRSF6, SSTR1, STAT5B, STC2, TAOK1, TAP1, TBL1X, TCN1, TDRD1, TENT5A, THBS1, TM4SF20, TM6SF1, TMC5, TMEM268, TMEM45B, TMEM47, TMEM62, TNFRSF11B, TNIK,
TNIP3, TNPO3, TOP2A, TPX2, TRIB3, TRIM15, TRIM31, TRIM38, TROAP, TTC17, UCN2, UGGT1, USF1, USP49, VSTM2L, WARS1, WDR73, WDR74, XIAP, YARS1, YIPF6, ZBED3, ZBTB35, ZC3H12C, ZHX2,
ZKSCAN1, ZNF121, ZNF264, ZNF324, ZNF462, ZNF486, ZNF573, ZNF638, ZNF786, ZNFX1

Down-regulated or lower (264):
GLYATL2, LRFN4, TM7SF2, ASAP3, FOXD1, SAT2, SOX18, PCP4, ISOC2, YBEY, ST6GALNAC5, PGAM1, LOC389332, ZNF83, TFDP2, SPHK2, CSTB, CA8, FAM178B, CA12, TFF1, MT1X, PFKL, ERO1A, SIDT2,
NDUFA3, SLC51A, OVOL1, MT1F, NDUFAF8, PRRT3, CA4, DEDD2, KDM5B, RBMS2, ITLN1, NIPSNAP2, SPAG4, SLC37A1, NCMAP, RAB26, TKFC, HBA2, OR4K13, GPRC5B, SEPTIN8, RPS21, H2AC25, CYB5D2, SARS2,
GPI, ZMIZ1, MIR604, NPHP3, SCPEP1, ANPEP, CRTAC1, ACTRT1, CRABP2, E2F5, NHSL3, BLMH, SMAD4, SOX15, FRZB, SYMPK, SLC66A2, DESI1, MOAP1, PLOD2, SUSD2, FOXO4, RAPGEF5, ALDOC, B9D1,
TMPRSS3, LOC100507521, LXN, HMGCS2, MRPS6, MAPRE3, GET1, VTCN1, STC1, SNORA18, PSMG1, CARHSP1, MSTO2P, LOC100505920, MUM1, ANGPTL4, GLDC, PFKFB4, CYP2E1, MUC1, NDRG1, PFKFB3, CNNM1, ELAPOR1, EBPL,
HK2, RSPO3, NME4, DOT1L, VGLL1, GBE1, FOXQ1, PNKP, EGLN1, COPB2, MFNG, LOC729966, HP, MPV17L, DAPK2, GHDC, SLC33A2, SPARC, NTF3, PDAP1, DDIT4, GAGE12G, MAGEF1, MEG8, CRP,
PIGP, COX20, KIT, CCDC97, MIMS1, CHCHD10, FZD2, WDR13, H2AC20, WASHC3, ZNF615, BACE2, ADM, EHHADH, ANKMY2, NIPSNAP1, GATD3, PGK1, SPON1, CLIC6, RPS18, SLC16A4, ACOT13, COL13A1, SPNS2,
MESP1, SLC19A3, GPR160, PRSS33, CLK1, CPVL, ACSM3, CA9, TFF3, HOXB8, CBR1, KRT5, FAM43A, KLHL24, CLDN18, CYP4X1, CTSD, PCDHGB4, MSMB, SQLE, VPS26C, H2BC12, ARPC3, GAGE2B, PPFIA4,
PRRG2, CFAP300, IGFBP2, FAM162A, RAC2, CYB5A, SLC2A1, CYP2C8, WNT10A, ROS1, KISS1, PHLDA3, PPP1R16B, CAPN1, CEBPA, OGDHL, PNMA2, ACTL8, H2AC18, H2AC19, PCCB, SLC38A5, CHCHD6, SLC27A1, ANKRD37,
EPN3, TMEM45A, S100A8, S100A9, ACAD11, ADGRG2, TCEA3, MIR30C2, SCG5, CSMD2, PTPRU, PROM1, SUMO3, ACBD4, GTF2E1, GAGE5, CTXN1, COL4A2, GOLPH3L, PTGDS, TMEM163, BIN1, MCM3AP, AIF1L, COTL1,
BNIP3, MYBPHL, C1orf53, SDCBP, TESC, DNAJB13, NYNRIN, HOXB3, IGFBP3, H2AC6, COXFA4L2, STK16, ATP6V1B1, MAL, FOS, MSX1, FLII, SSPOP, GALNT18, HILPDA, CPLX1, TRIL, BARX2, RSPH1, SPACA3,
GARNL3, RNF39, CLIC3, INTS8, ABCC4, ATP5PO, CHST1, PEPD, WDR88, NMB, GABRE, AP1S1, GTF2H5, ZNF425

Set: carboplatin DB00958 human GSE49577 sample 3175
Study: GSE49577
